# Artificial Escape Xci Cdkl5 GSE137663 1

Organism: Homo sapiens
Source: Enrichr library RNAseq Automatic GEO Signatures Human
Set type: genes differentially expressed between conditions of a GEO RNA-seq study

Up-regulated or higher (250):
ABI3BP, ABTB2, ABTB3, AC010980.2, ACAP1, ACBD4, ACP6, ADAM18, ADAMTS1, ADGRB3, AF011889.5, AKAP8L, AKR1A1, ALK, ANPEP, APBB3, APEH, ARHGAP20, ARHGAP36, ARMC12, BBC3, BCHE, BCKDHA, BMP7, BTG1,
C7, CACNA2D2, CALCOCO1, CAPS, CBLN4, CCDC183, CCDC188, CCNL2, CCSER1, CDKN1A, CERS4, CHGA, CILP2, CLSTN3, COQ8A, CPNE1, CREB3L4, CROCCP3, CUL7, DAAM2, DACH1, DAND5, DBP, DCN, DENND1C,
DGKK, DKK2, DLK1, DLX5, DPP10, DUSP4, DYNC1I1, DYRK1B, EDIL3, EEF1A1, EEF1G, EIF3D, EIF3L, EML2, ENPP2, EPB41L4A, EPS8L2, ERBB2, EXD3, F10, FAM229A, FBXO2, FBXW7, FGF19, FNDC11,
FSTL5, FZD7, GAD1, GAPDHS, GCH1, GPC2, GPR108, GPR173, GRAMD1A, GRHPR, GRIK4, GRIP2, H1-0, H2AC25, H2BC21, H2BC6, HHIPL1, HS6ST2, ICA1, ID4, IGBP1, IGF2, ING4, INO80B, INPP5D,
INSM2, ISL1, JAK3, KCNC4, KCNH1, KCNJ11, KCNJ8, KCNMA1, KRTAP5-1, LEF1, LENG8, LETMD1, LGALS3, LLGL2, LMBR1L, LMNTD2, LPCAT4, LSAMP, LTBP4, MAB21L1, MAN2C1, MAPK15, MARCHF11, MCRIP2, MECOM,
MELTF, MFSD11, MICAL1, MIR1199, MIR1915HG, MPI, MPPED2, MYC, MYLIP, MYO15B, MZF1, NALF1, NAT9, NBEA, NDRG1, NEBL, NECTIN2, NEIL1, NEUROG2, NFATC4, NOP53, NRBP2, NRSN1, NSUN5P1, NUS1P1,
OAF, PCSK5, PCTP, PDE3A, PDGFRA, PEX6, PHB2, PHYHIP, PI4KAP1, PLEKHG5, PLPP3, POLL, POU3F2, PPFIA4, PRPH, PTPRM, RACK1, RIMBP2, RIPPLY2, ROBO2, RP11-298I3.5, RPL10, RPL10A, RPL11, RPL12,
RPL13A, RPL14, RPL15, RPL17, RPL18A, RPL19, RPL23, RPL23A, RPL26, RPL27, RPL27A, RPL29, RPL3, RPL30, RPL31, RPL34, RPL4, RPL6, RPL7, RPL7A, RPL9, RPLP0, RPS10, RPS11, RPS13,
RPS14, RPS17, RPS18, RPS20, RPS23, RPS25, RPS27, RPS29, RPS3, RPS4X, RPS8, RPSA, RRP7BP, SCD, SEMA3B, SERPINF1, SGPP2, SHC1, SLC27A5, SLC29A4, SLC35D2, SLC67A1, SNAP91, SNHG32, SNX32,
SPATA20, SRGAP3, TBX18, TBX6, TENM1, TES, TFAP2B, TIMP3, TM4SF18, TMEM100, TMEM101, TMEM196, TMEM198B, TNC, TNFAIP6, TNFRSF25, TRIB1, TRIL, TRIM16L, TSPAN8, TSPEAR, TTLL3, TXNIP, UNC5D, VWA5B2

Down-regulated or lower (250):
AC009014.3, ACTA2, ACTG2, ADAM19, ADAM9, AHNAK, AKAP12, AKAP5, ANKRD1, ANP32E, ANXA2, APBB2, ARHGAP11A, ARSB, ASF1B, ASNS, ATAD2, B3GALNT1, B4GALT1, BDKRB2, BEND4, BLM, BMAL2, BRCA1, BRCA2,
BRIP1, C5orf46, CALD1, CAVIN1, CCDC15, CCDC152, CCL2, CCN1, CCNE2, CD274, CD44, CDC25A, CDC45, CDC6, CDCA5, CEMIP, CENPF, CENPI, CENPU, CHEK1, CKAP2L, CLSPN, CLU, CNN1, COL11A1,
COL1A1, COL3A1, COL4A1, COL5A1, COTL1, CPA4, CPAP, CRIM1, CSF1, CSRP1, CUX2, CXCL12, DDIAS, DDX46, DHCR24, DHFR, DHX9, DOK4, DTL, E2F2, E2F7, ECT2, EGFR, ELN, ENC1,
ENDOD1, ERCC6L, ERICH3, ESCO2, EVA1A, EXO1, FAM111B, FAM167A, FANCI, FAR2, FBN1, FEN1, FIGNL1, FILIP1, FILIP1L, FIRRM, FKBP5, FN1, FOXM1, FSTL1, FZD4, GALNT6, GARS1, GINS1, GINS2,
GINS4, GLIPR1, GPC4, GPR176, GPRC5B, GREM1, GREM2, HAS2, HBEGF, HEG1, HMGCS1, HSP90AA1, HTRA1, ICAM1, ID2, IGFBP3, IGFBP5, IL13RA1, IL32, IL4R, INPP5F, ITGA11, ITGA2, ITGA5, KALRN,
KIF11, KIRREL1, KRT18, LAYN, LMOD1, LOXL2, LPP, LRRC61, LRRN3, LTBP1, MAGEA10, MAGEC1, MAN1A1, MAOB, MAP1B, MAP7D2, MATN2, MCM10, MCM3, MCM4, MCM6, MCM8, MEST, MGP, MICAL2,
MID1, MKI67, MSH2, MYBL2, MYLK, MYO1D, MYOF, NASP, NAV1, NCAPG, NCAPG2, NCAPH, NECAB1, NEFM, NIBAN1, NIPAL4, NPPB, NQO1, NRP1, NRP2, OBI1, OLFML2B, ORC1, OTULINL, PCNA,
PDE5A, PEG10, PHLDB2, PLK4, PLS3, PLXNA2, PLXNA4, POLA1, POLQ, PRSS23, PTN, PTX3, RAD51, RAI14, RD3, RDH10, RFWD3, RORB, RRM1, RRM2, RTKN2, S1PR3, SCARA3, SEPTIN11, SERPINE1,
SFRP1, SGK1, SGO2, SH3PXD2A, SHCBP1, SKA3, SLC27A6, SLC30A1, SLC6A2, SLC8A3, SMC1A, SMC2, SPARC, STOM, SYNJ2, SYNM, SYNPO2, SYT4, TAGLN, TCF19, TENT5C, TEX15, TFPI2, TFRC, TGFB2,
TGFB3, TGM2, THSD4, TIMELESS, TIMP2, TK1, TMSB4X, TNFRSF19, TOP2A, TPM1, TYMS, UBE2QL1, UHRF1, USP1, VCAM1, VCAN, VIP, WDHD1, WDR76, XRCC2, ZBED10P, ZNF100, ZNF107, ZNF367, ZWINT

Study: GSE137663
